# Patient-Derived Hk-374 Radiation Onc201 GSE153982 3

Organism: Homo sapiens
Source: Enrichr library RNAseq Automatic GEO Signatures Human
Set type: genes differentially expressed between conditions of a GEO RNA-seq study

Up-regulated or higher (250):
AARS1 ABCA1 ABCC3 AC138969.4 ACP5 ADM2 ADTRP AHR AKNA AKR1C1 AKR1C2 ALDH1A3 ALDH1L2 ALDH3A1 ALDH3A2 ALDH3B1 AMIGO2 APOE ARHGEF2 ARL4C ARL4D ASAH1 ASNS ASS1 ATF4
AVPI1 BGN BMP6 BTG1 BTG2 C1S C22orf23 CACNG7 CADM1 CARS1 CBS CCN3 CCND2 CCPG1 CD55 CDH13 CDKN1A CEBPB CEBPG CES1 CES2 CHAC1 CHMP1B CITED2 CLEC2D
CLGN CLMP CSTA CTH CTSD CTSL CXCL8 CYP1B1 DDIT3 DDIT4 DLX2 DNER DUSP1 EEF1A1 EEIG1 EIF1 EIF1B ELFN1 ENPP2 EPAS1 EREG ERN1 F3 FADS3 FAM167A
FAM43A FDXR FGF2 FGF21 FOXQ1 FST FSTL3 FTH1 FTL FZD8 GAA GABARAPL1 GADD45A GARS1 GCNT3 GDA GDF15 GLI1 GRHL3 GRN GSDME GTPBP2 HCN2 HERPUD1 HKDC1
HMOX1 IARS1 IFRD1 IGDCC4 IGFBP1 IGFBP3 IGFBP4 IGFBP6 IGFN1 IL13RA2 IL1A IL1B IL1RN IL20RB IL36B IL36RN IMPA2 INHBA INHBE INPP5D ITGB3 JARID2 JDP2 JUND KCNAB2
KCNG1 KCNJ2 KLF5 KLHDC7B KRT14 KRT81 KYNU LRATD2 LURAP1L MARS1 MDM2 METRNL MGST1 MKNK2 MMP1 MMP14 MMP3 MOCOS MT2A MTHFD2 MTRNR2L1 MTRNR2L11 MTRNR2L12 MTRNR2L6 MTRNR2L8
NCF2 NECTIN4 NID2 NINJ1 NMNAT2 NPTX1 NR4A2 NTN4 NUPR1 OLFM2 OSCAR PAPPA PAPPA2 PCK2 PDK4 PHGDH PHLDA3 PID1 PLAU PLCD3 PLEC PLIN4 PLK3 PODXL PPP1R15A
PSAT1 PSPH PTGES PTGS2 PTP4A1 PTPRM PTPRN PYGB RAB39B RAB3IL1 RBCK1 RDH10 RND3 RNF187 RP11-295K3.1 RP11-495P10.9 RP11-705C15.2 RPLP0P2 RRM2B SARS1 SCG5 SCUBE3 SEL1L3 SERPINB2 SERPINE2
SESN1 SESN2 SIPA1L2 SLC16A6 SLC1A4 SLC1A5 SLC20A1 SLC30A1 SLC37A2 SLC3A2 SLC47A1 SLC6A15 SLC6A9 SLC7A11 SLC7A5 SMOC1 SMOX SNAI2 SNHG32 SOD2 SPATA18 SQSTM1 STC2 STRIP2 TCEA1
TCIM TFPI2 TGFBI THBS2 TIMP4 TIPARP TMEM132B TNFRSF14 TNS4 TNXB TP53INP1 TPP1 TRIB3 TRIM22 TRIM8 TSC22D3 TTC39B TWIST2 UNC13A UNC5B VASN VGF WARS1 WIPI1 XPOT

Down-regulated or lower (250):
ANLN, UBE2C, NETO2, TUBA1B, IGFBP5, CENPH, DIAPH3, PTTG1, ALYREF, NCAPG2, MT-ND6, PRC1, ATAD2, SKA2, TK1, CIT, MELK, LPCAT1, DTL, NCAPG, CCDC80, KPNA2, CALR, F2RL1, FGF5,
NES, KIF4A, CDCA3, FANCD2, CENPA, NET1, GINS1, DBF4B, FADS2, CKS2, FUBP1, DEPDC1B, CDK2, DLGAP5, CRYBG1, TRIP13, MT-CO1, ASF1B, CA9, MCM8, SPAG5, TMPO, OPHN1, HMGB1, TM4SF1,
NUSAP1, EPB41L2, CCNA2, DPYSL3, NRGN, RECQL4, TUBA1A, PPFIA4, NCAPH, CORO1C, BTBD3, COL5A2, RFC3, RACGAP1, PSRC1, H2AX, CKS1B, STIL, LPIN1, PTMA, PRDM16, PRKCH, MYH10, PGAM1, NSD2,
FANCI, NT5DC3, BUB1B, MCM5, WEE1, LONRF2, CNN3, CHRDL1, WWTR1, SLFN11, TMEM97, SRSF3, HJURP, IQGAP3, MKI67, WDR62, MANF, MAD2L1, STMN1, CENPW, CDC20, DDX39A, JUP, DHFR, SRSF2,
LMNB1, SFPQ, MT-CYB, UBE2S, TROAP, RHOJ, ERN2, INCENP, SACK1D, HELLS, CTNNAL1, KIF18B, CSRP2, FIRRM, NDC80, PHF19, CDKN2C, ADAMTS3, RARB, MT-CO2, SERTAD4, PKM, MGAT5, SRSF1, NEK2,
DPF3, ANK1, PFKFB4, BUB1, PTN, SUN2, APOBEC3B, KIF2C, UBE2T, COL4A6, ESPL1, SYTL5, NCAPD2, NEDD9, GINS4, IL17RD, DSCC1, SCARA3, RASL12, SLC5A3, AURKA, ADAM19, MT-CO3, KIFC1, PIMREG,
TOP2A, ZWINT, HNRNPA1, CDK1, TCF19, ACTG2, PRR11, SPC24, TACC3, HK2, FAM20C, DHCR24, SHROOM2, LMNB2, TPI1, CKAP2, LIG1, MRPS6, SLC6A6, GEM, LDB2, ZWILCH, RRM1, VSNL1, KIAA0040,
RNASEH2A, LZTS1, SYNPO, PLK1, PGK1, CTD-2116N17.1, TDP1, CEP55, CENPF, TIMELESS, KIF20B, FEN1, MCM4, HNRNPR, SQLE, MCM3, PFKFB3, POLE, PDIA6, TMEM237, ST8SIA5, CDCA2, SMAP2, CDCA8, HSP90B1,
IL7R, FUS, DOCK10, FOXG1, KIF20A, LRRC17, TPX2, ADAM12, RNF145, COL1A1, FRMD5, FOXM1, KIF11, KIF24, KIF22, CCNB2, TEK, CDC6, PDIA4, SPARC, CENPI, SKA3, ENO1, NREP, LDHA,
SLC1A3, SPTLC3, ACAT2, PCLAF, SKA1, HNRNPM, NTRK2, RRM2, GPRC5B, BIRC5, SHCBP1, KIF23, CDCA5, BRCA1, PREX1, UHRF1, SOX2, CCNB1, PDE1C, COL8A1, NCAPD3, GTSE1, PARP1, KNTC1, HMGB2

Study: GSE153982
